Organism: Rattus norvegicus
Source: Enrichr library DrugMatrix
Set type: genes differentially expressed in rat or human cells and tissues after a compound
Resource: https://ntp.niehs.nih.gov/drugmatrix/

Up-regulated or higher (388):
Aadat, Abcc4, Abhd14b, Abhd17c, Acaa1b, Acox1, Acp5, Acta2, Acyp1, Adhfe1, Adi1, Adra1b, Adss2, Agrn, Ak3, Ak4, Akr1b15, Akr7a3, Aldh6a1, Amfr, Anapc2, Anapc5, Anp32a, Anp32e, Anpep,
Ap2m1, Apcs, Apoe, Apoo, Aqp4, Arf4, Arid2, Arl2bp, Aspg, Atad1, Atf3, Atp1b1, Atp5f1c, Atp5mc2, Atp5pb, Atp5po, Atp6ap2, Atp6v1a, Bckdk, Bex3, Bgn, Bkgd, Bri3, Btg2, Bzw1,
C10h5orf15, C17h6orf62-ps1, C1h9orf85, C1qbp, Calb1, Calm2, Calm3, Camta2, Canx, Ccdc47, Ccn2, Ccni, Cd63, Cd74, Cdc42, Cdh1, Cdk19, Cdo1, Ces1c, Cfl1, Chdh, Chpt1, Cib1, Cldn7, Clic4,
Clp1, Clta, Cltc, Cltrn, Cmpk1, Cnn3, Cnpy3, Coa5, Col4a1, Col6a3, Copa, Copg1, Coprs, Cotl1, Cox5a, Cr1l, Crat, Crtap, Cryab, Ctbp1, Ctsl, Cux1-ps1, Cxcl10, Cxcl12, Cyb5a,
Cycs, Cyp2e1, Cyp4a8, Cyp51, Dazap1, Ddx27, Degs1, Depp1, Dgkg, Dio1, Dmgdh, Dnaja2, Dock8, Dpp4, Dstn, Dusp3, Dusp7, Dynll1, Echs1, Eef1g, Egf, Eif4g2, Emc3, Epcam, Ephx1,
Eps8, Ethe1, Etnk1, Ewsr1, Ezr, F3, Fads1, Fam120a, Fbp1, Fbxo22, Fbxw11, Fbxw5, Fh, Fmo1, Folr1, Fos, Fth1, Furin, G6pc1, Gabarap, Gadd45a, Galm, Gatm, Gclc, Gclm,
Gdi2, Ggh, Git1, Gk, Glb1, Glul, Gpx2, Gpx3, Grhpr, Gsr, Gsta2, Gsta3, Gstp1, Gstt3, Hao2, Herpud1, Hif1a, Hmga2, Hmgb1, Hmgn1, Hp1bp3, Hsbp1, Hspa2, Hspa5, Hypk,
Id2, Ifrd1, Igsf11, Itgb1, Ivns1abp, Jun, Kcna2, Kctd6, Kctd9, Kdelr1, Kiaa1191, Klf9, Pnp, Lactb2, Lamp1, Lamtor1, Ldha, Ldhal1, Ldhb, Litaf, LOC120102456, LOC685548, Lrp2, Lrpap1, Lrpprc,
Lypla2, Map2k1, Mapk8ip1, Mast4, Me1, Mgp, Mgst1, Micos10, Mif, Minpp1, Mpst, Mrfap1, Mrpl17, Mrps35, Mtmr6, Myh9, Napa, Ndel1, Ndrg1, Ndufa3, Ndufaf8, Ndufs7, Nedd4, Nherf1, Ninj1,
Nipsnap1, Nit1, Nme1, Nnt, Nptn, Nqo1, Nr0b2, Nudt4, Osgin1, Pabir1, Palm2akap2, Pcbp1, Pck1, Pdk2, Pecr, Per1, Perp, Pfdn2, Pgam1, Pgk1, Pgrmc1, Plau, Plekhb2, Plpbp, Pnpla2,
Pnrc1, Popdc2, Ppfibp1, Ppm1b, Ppp1cc, Ppp2ca, Ppp2cb, Ppp2r1b, Prdx1, Prkar1a, Prkd3, Psat1, Psma1, Ptgds, Ptpn11, Pttg1ip, Pxmp4, Pyroxd2, Rab21, Rab6a, Rack1, Rad23b, Rbm39, Rbm8a, Rfk,
RGD1561181, RGD1564906, Rhcg, Rheb, Rhoa, Rida, Rin2, Ripk4, Rnf10, Rnf5, Rnps1, Rpl29, Rpl6, Rps3a, Rps8, Rraga, RT1-Da, Rtl8a, Sdcbp, Sec31a, Selenbp1, Selenop, Serp1, Setd3, Slc22a12,
Slc22a18, Slc22a2, Slc22a5, Slc25a10, Slc25a3, Slc25a33, Slc37a4, Slc38a2, Slc38a3, Slc3a2, Slc4a4, Slc6a8, Slc7a7, Slc7a9, Smad4, Smad5, Smpd1, Snx2, Snx3, Snx5, Sod1, Sod2, Sparc, Srsf5, Stard7,
Stat3, Stmp1, Stradb, Stx7, Sult1c2a, Sumo3, Sypl1, Tacr1, Taldo1, Tceal9, Tcp1, Tgm2, Thada, Timcc, Tmbim6, Tmed10, Tmed2, Tmed9, Tmem150a, Tmem205, Tmem252, Tmlhe, Tnfrsf12a, Tollip, Tomm20,
Tpt1, Trappc6a, Trim28, Tsc22d1, Tsc22d3, Tsku, Tst, Tuba1b, Txnip, Ube2b, Ube2z, Ubqln1, Ugdh, Ugp2, UGT1A6, Ugt2b7, Umod, Unc5a, Uqcrc2, Uso1, Usp2, Vamp2, Vdac2, Vdac3, Vmp1,
Vps29, Wbp2, Wdr1, Wwc2, Ybx1, Ybx3, Zc3h15-ps3, Zfand6, Zfp354a, Zfp36, Zfp36l1, Zfp469, Zfp638

Down-regulated or lower (212):
Vegfa, Sar1b, Iah1, S100a10, Dpp7, Ppp4r3a, Ubl3, Timm10, Mrps33, Timm13, Uqcc2, Pah, Ppp3ca, Prph, LOC103690178, Ppp1r1a, Rps17, Papss1, Txndc15, Ncbp1, Psmc2, Adora3, Park7, Inhbe, Cisd1,
Psmb10, Rab29, Pbld1, Fbln5, Hadh, Tyrobp, Timm10b, Acsm2, Pop5, Prodh2, Pccb, Cxxc5, Mrpl32, Selenof, Gc, Pdcd6ip, Erlin1, Churc1, Mrps23, Bbs2, Babam2, Espn, Rpl23, Scoc, Atp6v0b,
C18h18orf32, Tfam, Mpc1, Fbxo9, Ndufb8, Sat2, Fuom, Btf3, Stt3b, Psmb3, HIST1H4B, Tbca, Chd1l, B3galnt1, Psmd13, Ndufv2, Khk, Polr2f, Hddc2, Tmem223, Cops6, Mrpl43, Scn4a, Ndufb5, Rbbp7,
Rpsa, Txn1, Ndufa5, Psmb7, Pacc1, Atp5mc3, Rps15, Actl6a, Marcks, Use1, Nlgn2, Ibsp, Tmem14c, Haao, Eif2s1, Cul3, Naxd, Ltap1, Nptxr, Ankrd10, Mrps7, Gamt, Cox7b, Lias, Pklr,
Uba2, Stmn1, Bckdhb, Cmbl, Rps6, Urod, Tmem256, Krt7, Hspe1, Mrps5, Yipf1, Atp5mc1, Anxa1, Cox14, LOC302085, Sdhb, Gpx8, Kgd4, Immt, Dram2, Atp5f1a, Lamtor4, Rbis, Thap3, Rarres2,
Slc7a12, S100a4, Tff3, Mtmr11, Bola1, Mrpl28, Rpl10, Samm50, Lage3, Slc9a6, Esd, Ypel3, Mxd4, Pias1, Scrn2, Fahd2a, Pfdn1, Mrpl16, Map3k12, Rps19, Tmed7, Ctsf, Oplah, Macrod1, Acadvl,
Tatdn2, Acsl4, Grpel1, Commd6, Dnpep, Laptm4b, Ttc1, Cops4, Igfbp5, Dcxr, Echdc2, Mrps25, Cdkn1c, Selenow, Rhoc, Tpm4, Mmp2, Bnip3l, Gadd45gip1, Psma5, Chchd3, Anapc11, Vps25, C1galt1c1, Banf1,
Mrpl15, Arl6ip5, Asxl1, Cstb, Cog2, Tspan8, Cops9, Rnf166, Mrpl9, Defb1, Trappc5, Rps11, Dnajc15, Thnsl2, Spp2, Tubb4b, Ahcy, Acp2, Atp9b, Acy1, Mccc1, Rpl32, Fxyd2, Pitpnb, Decr1,
Rpl39, Akr1a1, Tmem175, Hspa8, Rnasek, Scnm1, Pfdn5, Ctsh, Nedd8, Rpl12, Dus1l, Psma4

Set: Mercuric Chloride-2.5 mg/kg in Water-Rat-Kidney-1d
